# CPC015 A375 6H-cgp 71683 hydrochloride-10.0

Organism: Homo sapiens
Source: Enrichr library LINCS L1000 Chem Pert
Set type: genes differentially expressed after treatment with a drug or compound
Resource: https://clue.io/

Up-regulated or higher (64):
- ACTN2 (actinin alpha 2)
- ADH1B (alcohol dehydrogenase 1B (class I), beta polypeptide)
- AP3B1 (adaptor related protein complex 3 subunit beta 1)
- APOE (apolipoprotein E)
- ASRGL1 (asparaginase and isoaspartyl peptidase 1)
- ATP11B (ATPase phospholipid transporting 11B (putative))
- ATP2A3 (ATPase sarcoplasmic/endoplasmic reticulum Ca2+ transporting 3)
- BATF (basic leucine zipper ATF-like transcription factor)
- BCL6 (BCL6 transcription repressor)
- BID (BH3 interacting domain death agonist)
- C1orf56 (chromosome 1 open reading frame 56)
- C5 (complement C5)
- CACYBP (calcyclin binding protein)
- CASP6 (caspase 6)
- CBFA2T2 (CBFA2/RUNX1 partner transcriptional co-repressor 2)
- CCDC144A (coiled-coil domain containing 144A)
- CCDC22 (CCC complex scaffolding subunit CCDC22)
- CCKBR (cholecystokinin B receptor)
- CCL25 (C-C motif chemokine ligand 25)
- CD6 (CD6 molecule)
- CDC20 (cell division cycle 20)
- CELF2 (CUGBP Elav-like family member 2)
- CENPS (centromere protein S)
- CEP76 (centrosomal protein 76)
- CHST5 (carbohydrate sulfotransferase 5)
- CLPX (caseinolytic mitochondrial matrix peptidase chaperone subunit X)
- CNTN1 (contactin 1)
- COPS7A (COP9 signalosome subunit 7A)
- COQ8A (coenzyme Q8A)
- CRTAP (cartilage associated protein)
- DAG1 (dystroglycan 1)
- DAZAP2 (DAZ associated protein 2)
- DCAF11 (DDB1 and CUL4 associated factor 11)
- DECR2 (2,4-dienoyl-CoA reductase 2)
- DIO3 (iodothyronine deiodinase 3)
- DNAH3 (dynein axonemal heavy chain 3)
- DSG2 (desmoglein 2)
- EFNB1 (ephrin B1)
- ELAVL1 (ELAV like RNA binding protein 1)
- ENSA (endosulfine alpha)
- EPN2 (epsin 2)
- EZH1 (enhancer of zeste 1 polycomb repressive complex 2 subunit)
- FRS3 (fibroblast growth factor receptor substrate 3)
- GDI2 (GDP dissociation inhibitor 2)
- GLO1 (glyoxalase I)
- GYS1 (glycogen synthase 1)
- HGD (homogentisate 1,2-dioxygenase)
- HSD17B11 (hydroxysteroid 17-beta dehydrogenase 11)
- JUN (Jun proto-oncogene, AP-1 transcription factor subunit)
- KLF3-AS1 (KLF3 antisense RNA 1)
- MNAT1 (MNAT1 component of CDK activating kinase)
- NAXD (NAD(P)HX dehydratase)
- NOLC1 (nucleolar and coiled-body phosphoprotein 1)
- NOTCH1 (notch receptor 1)
- PAGR1 (PAXIP1 associated glutamate rich protein 1)
- PLS1 (plastin 1)
- POLD4 (DNA polymerase delta 4, accessory subunit)
- PPP1R14B (protein phosphatase 1 regulatory inhibitor subunit 14B)
- PRKAG2 (protein kinase AMP-activated non-catalytic subunit gamma 2)
- PTK2B (protein tyrosine kinase 2 beta)
- PTMA (prothymosin alpha)
- PTPN6 (protein tyrosine phosphatase non-receptor type 6)
- RPA2 (replication protein A2)
- TAX1BP1 (Tax1 binding protein 1)

Down-regulated or lower (25):
AKR1C1 ANKRA2 ATP2B1 BBIP1 BBS4 BEND5 CALU CD81 CELSR3 CREB1 DKK3 DPY19L2P2 DYNLL1 ENPP1 ERBIN FBXO5 FKBP4 HLA-DMA ID4 ITCH ITGB4 KNOP1 MRPS2 PIGB PPP2R5D
